# Meloxicam_CHP-212

Organism: Homo sapiens
Source: Harmonizome dataset Tahoe Therapeutics Tahoe 100M Perturbation Atlas
Set type: drug perturbation
Association: gene-drug perturbation associations by differential expression of gene following drug perturbation
Measurement: gene expression by RNA-seq

Meloxicam perturbation in CHP-212 cell line (Tahoe Therapeutics)

Increased expression (100):
DDX1, HSP90AB1, BCAS3, LSAMP, LPIN1, THSD4, VMP1, NRG1, RNF213, ASH1L, TPST1, EEF2, FMN1, PLEKHA5, CADM2, ARID1B, NALF1, XPO1, PICALM, GREM2, PLEC, TRIO, HNRNPU, PCBP2, CACNB2,
HNRNPA2B1, FXR1, PSD3, PBX1, PRRC2B, PACS1, ACSL3, PTPN13, TXNRD1, PARD3, ANKRD17, RAD23B, AHRR, EXOC4, HNRNPH1, COL3A1, R3HDM2, PDZRN3, SYT1, PRKCA, HNRNPC, NCAM2, SRPK2, DGKH, NEO1,
CNTN4, SMARCC1, KLHL13, IMMP2L, SLIT2, ANTXR1, ARHGAP24, HSPA8, PLPP1, AUTS2, ZC3H11A, NPAS3, CTNNA1, KIF26B, ZFC3H1, DNAJC5, SLC39A11, CUX1, SMAD5, CCNG2, TENM4, CACNA2D1, PKM, BAZ1B, ROBO2,
DDX5, LINGO2, CHD7, ENAH, ZFAND3, PRRC2C, TUBB, HGS, HNRNPA1, USP34, UNC5C, DHX36, TEAD1, INO80, CALM2, AKAP13, CSMD3, SH3KBP1, KCTD3, HSPA9, ANK3, YWHAQ, RUNX1T1, RBM8A, MED13

Decreased expression (100):
IGF2, AKAP12, GAPDH, FAM13A, HELZ, FNBP1, UBR5, WDR45B, GBE1, FNDC3B, MEF2A, MEIS2, CDH10, VIM, RBPJ, DTNA, ERRFI1, NDRG1, LIMS1, RTN4, MBD5, MXI1, SLC6A6, TIMP3, SCN9A,
STC1, ANGPTL4, PLAT, REV3L, PTPRM, RPL38, CDK19, P4HA1, BNIP3L, RPL35A, S100A6, RPLP1, RPL37A, TMSB10, HILPDA, CENPF, SLC25A37, CCDC47, HSPA5, LRRFIP1, ZNF292, PFKFB4, LIMCH1, ZFP36L1, RNMT,
RPL12, ELL2, DST, TRIB2, ZCCHC7, RPS19, TTC3, KDM3A, CANX, P4HB, MIS18BP1, DPH6, UBE2O, PGK1, IFI16, SERPINE1, RUNX1, ASCC3, RAB40C, ADGRG6, AFF3, SEPTIN9, ASPH, RPL13A, CNOT2,
DNMBP, NPAS2, PRKRIP1, TAF15, KLF7, RPL36, PRR11, FTL, FAM162A, FHIP1A, EGFR, RPL23, NFE2L2, RNF169, LGALS1, RPL34, NKTR, ITGB1, RPL19, KDM4C, NGLY1, RPL32, SUCO, RAB7A, PIK3C2A
